# EXO1

Organism: Homo sapiens
Source: Harmonizome dataset LINCS L1000 CMAP CRISPR Knockout Consensus Signatures
Set type: gene perturbation
Association: gene-gene associations by differential expression of gene A following perturbation of gene B
Measurement: gene expression by L1000 assay

exonuclease 1. This gene encodes a protein with 5' to 3' exonuclease activity as well as an RNase H activity. It is similar to the Saccharomyces cerevisiae protein Exo1 which interacts with Msh2 and which is involved in mismatch repair and recombination. Alternative splicing of this gene results in three transcript variants encoding two different isoforms. [provided by RefSeq, Jul 2008] (NCBI Entrez Gene Database, 9156)

Increased expression (250):
FABP4, IFI27, RNF167, DNAJA3, ACKR3, CPE, IFITM1, CXCL14, ISG15, STK10, EGR3, IFI44L, COL14A1, DPYSL3, IGF1, FHL1, MARCKS, SPARC, LGALS3BP, AKAP12, IFITM3, EPB41L3, PTGER4, TSPAN8, GOLGA8H,
TLE4, EGR2, HBB, CD36, GOLGA8A, CEACAM5, CH25H, FBN1, CXCL12, PTCH1, FILIP1L, PER3, PRDX2, PAN2, ABCA8, SYT1, NID1, LAMA2, RET, VCL, CTSC, FXYD6, CHD9, MTUS1, CD93,
MYO1D, PCSK5, CA2, RGS5, DLK1, GCH1, PDGFRL, ESYT1, XPO7, IFI6, AKAP8, CDH5, PTGIS, SEMA3C, ADCY9, SST, COG7, C7, LYZ, EIF5, ASAP1, SLIT2, MSX1, TJP2, FGFR1,
GALNT6, OGN, TYRP1, AOX1, IFIT1, TNS1, TMEM176B, OAS3, MAP7, FBLN5, MPDZ, NR4A1, PCK1, IRF1, SELE, COL15A1, DCN, CPVL, CADM1, HLA-B, PDGFD, BST2, FSTL1, CSAD, FOXF1,
RNPS1, BTBD3, RASSF2, TBX3, MEG3, PIK3CD, PDZD2, ACTB, TFF1, ANK2, HERC5, TENT5A, ENPP2, ITGA6, MFAP4, G0S2, TPP1, FGF13, DKK3, SMC1A, CD200, ZDHHC11, DYNC1H1, ANXA3, ADH1B,
PRUNE2, SORBS1, PLAGL1, ALDH1A1, RIGI, TRIM14, PLXNC1, MECOM, CAV1, PXDN, XIC, TRIM22, KLF10, PLN, SCG5, IL13RA2, KIF14, NCAM1, PHACTR2, KHDRBS3, SEMA6A, REEP1, FZD6, MX1, SFRP1,
NR4A2, GAB2, CALCA, GLT8D2, WDFY3, DIAPH2, LAMA4, P2RY14, EGLN3, ANKS1A, FGL2, CCN2, PAPOLA, MAGED2, SLC16A1, MFAP5, CDIPT, HLA-F, TADA2A, HCP5, PELI2, SAMD9, FMO1, IARS2, CLCA2,
BAZ2B, HSP90B1, BTN3A3, MAN1A1, NRN1, ERLIN2, L3MBTL1, TRIM36, BTN3A2, ERAP2, RNASET2, RHOBTB3, CX3CL1, HERC6, RUNX1T1, ADAR, ID4, MAF, STON1, CASP10, PLAT, ACACB, SNX7, CHGB, CPT1A,
RSAD2, ANO1, GBP1, DDX60, SPG11, DIXDC1, ATP9A, DGLUCY, SORL1, EML1, ADAMTS5, INSR, QPRT, GATM, NPIPB3, IGFBP5, GNAI1, TIA1, PDE8A, TCIM, FRY, FMR1, SLC39A14, SLC39A6, ZNF160,
AOC3, ADRA2A, SPARCL1, COL4A5, FMO2, TTC28, NBPF10, GPC3, USP18, SRSF5, AQP1, ZFPM2, IFIH1, IL6ST, MNDA, RARRES2, ZEB2, KLF7, JAM3, HLA-DPA1, HLA-DRB1, LYST, LANCL1, ITSN1, MACF1

Decreased expression (249):
CHI3L1, CA12, CYP1B1, TMEM158, IPO13, CD9, EIF1AY, KRT19, S100A9, IGFBP1, KRT7, GPRC5A, FTH1, TIMM22, KDM5D, SSBP2, PTK2B, CHI3L2, PECR, GABRP, HTRA1, GFAP, POSTN, PPP1R3C, FXYD2,
LTF, TM4SF4, PLK1, ARPP19, CD59, DDX3Y, NAMPT, ZNF580, METRN, SMYD3, EMP3, FGG, PLPPR1, IGFBP2, SCRG1, AQP4, IKBKE, PERP, PTMS, ANXA1, EREG, EMP1, RAB25, ERCC1, CTSD,
COCH, GADD45A, ADK, MAOA, KRT13, TM4SF1, ZBTB18, APOD, CAPG, HERPUD1, VTCN1, KRT15, EYA2, MT3, MS4A1, LCN2, OGFRL1, TESC, TOB1, TRAPPC6A, KYNU, SF3A2, CXCL5, MPC2, UPK1B,
ENC1, PLAAT4, ANXA4, SUMO3, VAMP8, NDRG2, TCL1A, PTP4A2, SPP1, ARHGAP22, TPD52L1, H1-2, CPSF4, RSL24D1, DSP, IL7R, TAGLN2, TP53I3, DOK5, GSTO1, PHLDA2, ADAM9, TMEM14B, TPSAB1, FGFR3,
S100A11, MZB1, GPR88, FGA, ATP5MF, ALOX5, LIMD2, CRYAB, TTYH1, RGS10, SINHCAF, CENPU, RPS4Y1, BBLN, ZNF226, DEF8, NCAN, EML3, MLF1, SPRED2, LHFPL2, IRF2BP1, FAM50B, NOTCH3, PPDPF,
ANO3, POLR2G, MCUB, LGALS3, NPC2, TWF1, CD52, NUDT11, PLK2, RAMP1, MT1X, BAMBI, VPREB3, SELENOW, TPST2, TNNT1, USP3, NRGN, CST6, MRPL2, FOXD1, MMP9, TFRC, PDCD10, CRLF1,
HMGA1, PMP22, PFN2, EPHX1, CALB2, CNPY3, SPIB, CRIPT, CMPK1, NME1, PLAAT3, ABCC4, FOXG1, PSPH, STK26, FAM107A, HP, HOMER2, VSIG4, MAMLD1, MCTP1, BLNK, APOC1, RGS2, SDHAF3,
NCDN, ACAN, RWDD2B, EN1, PLGRKT, S100A8, DPM3, EFHC2, TNC, MACROD1, PPP1R14B, YWHAE, TNFRSF12A, RPA3, UAP1, S100A10, UXT, SHISAL1, MLLT3, FRG1, EVI2A, CD3E, CDK2AP1, FPR1, BAD,
OTUB1, DKK1, CACNA1A, ASGR2, SSBP3, DEPP1, LMNA, APOBEC3G, SDC2, SPA17, COX16, UTP11, CAPN1, RAB11A, LDOC1, PDE8B, COPE, NR1H2, CNN3, COMT, RHOC, ZIC1, LSR, LYRM4, ZNF277,
DLEU1, GNA15, RRAGA, MAD2L1, AMIGO2, PIK3CA, GCLM, IGLL1, ZNHIT1, FMO3, SAMSN1, STXBP2, CEMIP, BCL7A, TGFBI, PAX5, FABP5, PMS2P5, CAPZA2, POU2AF1, POLE3, TRAPPC3, MMP1, DPP6

Link: https://ncbi.nlm.nih.gov/gene/9156
